Modules of co-essential genes from genome-wide CRISPR screens of cancer cell lines (Wainberg and others, 2021)
Organism: Homo sapiens

Module 1400 (enriched for endocytic recycling): ACAP2, ARF6, GPCPD1, OR2F1, RAB35, RACGAP1, SBF1
Module 1401 (enriched for histone H3 acetylation): CCDC101, CCNF, CSRP2BP, E2F3, KAT2A, LIN37, RBL1, TADA2A, TADA2B, TADA3, TAF5L, TAF6L, TFDP1, YEATS2, ZZZ3
Module 1402: GOLGA8M, OR2J2, PRR23C, PTGFRN, SAP25, SMYD1
Module 1403 (enriched for keratin filament): AOC2, ARL5C, C17orf105, C17orf50, C17orf75, C17orf78, C17orf96, CACNB1, CCR7, CD300LG, CISD3, CNTNAP1, CSF3, DHRS11, DUSP14, EZH1, FBXL20, FBXO47, FKBP10, G6PC, GAS2L2, GPR179, GSDMA, GSDMB, HAP1, HEATR9, HSPB9, IFI35, JUP, KLHL10, KLHL11, KRT25, KRT26, KRT27, KRT28, KRT31, KRT33B, KRTAP1-4, KRTAP2-2, KRTAP2-4, KRTAP4-11, KRTAP4-2, KRTAP4-3, KRTAP4-4, KRTAP4-8, KRTAP9-8, LASP1, LEPREL4, LRRC3C, MLLT6, PCGF2, PGAP3, PIGW, PIP4K2B, PLXDC1, PPP1R1B, PTGES3L, RDM1, RND2, SRCIN1, SYNRG, TAF15, TBC1D29, TMSB10, TMUB2, UNC119, VAT1, ZPBP2
Module 1404: CDKAL1, DCDC2, HDGFL1, MBOAT1, NRSN1, OR2L8, OR5L1, POM121L2, TRIM10, ZNF165, ZNF184, ZSCAN31
Module 1405: AGPAT5, DLGAP2, FABP5, KRI1, MSRB2, OR2M5, OR52E8
Module 1406 (enriched for olfactory receptor activity): OR2G6, OR2L5, OR2L8, OR2M7, OR2T1, OR2T27, OR2T35, OR4F21, OR4F4, ZNF124
Module 1407: ABCA2, AIF1L, AK1, AK8, ASB6, BARHL1, C9orf16, C9orf50, C9orf9, CACFD1, CAMSAP1, CARD9, CCBL1, CCDC183, CERCAM, CIZ1, DBH, DNM1, EGFL7, ENG, ENTPD2, FAM73B, FAM78A, FIBCD1, FNBP1, GBGT1, GFI1B, GLT6D1, GOLGA2, LAMC3, LCN15, LCN2, LCN6, LCN8, LHX3, LRRC8A, LRSAM1, NPDC1, NTMT1, OBP2A, OR1J4, OR1L8, PHPT1, PHYHD1, PIP5KL1, PKN3, PPAPDC3, PPP1R26, PRDM12, PTGES2, RABEPK, RALGDS, RALGPS1, RNF224, SARDH, SDCCAG3, SETX, SH2D3C, SH3GLB2, SLC27A4, SLC2A8, SOHLH1, SPTAN1, SSNA1, ST6GALNAC4, ST6GALNAC6, STKLD1, STXBP1, TBC1D13, TMEM8C, TOR1B, UCK1, USP20, WDR38, ZBTB34, ZBTB43, ZDHHC12, ZNF79
Module 1408 (enriched for transcriptional activator activity, RNA polymerase II distal enhancer sequence-specific DNA binding): ADIPOR2, BEND4, COA5, GFI1, IRF8, MEF2D, MYB, SETDB1, SLC5A3, SPI1, STAT5B, TRIM24, WSB1
Module 1409 (enriched for viral budding via host ESCRT complex): CCNE2, MPPED2, OR2T12, PITPNM2, VPS37B, ZBTB18
Module 1410 (enriched for PcG protein complex): C1orf112, CSNK2A1, CSNK2A2, CSNK2A3, CSNK2B, OR2T34
Module 1411: BACE1, OR2T8, PRAMEF4, TBXA2R, ZNF439, ZNF440
Module 1412 (enriched for cytosolic large ribosomal subunit): ABCG1, CHEK1, CNIH4, EIF2S1, EIF3F, EIF4A3, ETF1, FAU, HSPE1, KIF11, POLR2L, PSMA3, PSMB3, PSMD7, RAN, RPL11, RPL12, RPL17, RPL23, RPL23A, RPL27A, RPL37, RPL4, RPL9, RPLP0, RPLP2, RPS13, RPS20, RRM1, RRM2, SARS, SFPQ, SMU1, SNRNP200, SNRPB, SNRPF
Module 1413: AMIGO3, DOPEY1, GALNT11, GBX1, GINM1, OR2W3, PLEKHG1, ZBTB24
Module 1414 (enriched for viral budding via host ESCRT complex): GPHN, MED26, MVB12A, OR4A15, SEPN1
Module 1415 (enriched for transmembrane signaling receptor activity): ABCB10, CHRM5, CHRNA7, CXADR, GOLGA6L1, GOLGA6L6, GOLGA8M, GREM1, HERC2, MKRN3, MRPS36, OR4M2, OR4N2, OR4N4, OR4N5, OR4Q3, RNF145, SLC12A6, ZNF519
Module 1416 (enriched for peripheral nervous system development): DEPDC1, GFRA3, MZB1, OR4D9, PKHD1L1
Module 1417: MGST3, OR51A2, THAP2, TOLLIP, TSNAX
Module 1418 (enriched for trans-Golgi network): C1orf68, FRK, MARCH4, OR51B4, PARPBP, RAB11A, SMIM20, TMBIM1
Module 1419 (enriched for sensory perception of smell): DNHD1, HPX, OLFML1, OR51B4, OR51B6, OR51I1, OR52A5, OR52B2, OR52M1, OR5P2, SYT9, ZNF214
Module 1420: CDK5R1, COX7A2L, KDM3A, KLLN, MRPL46, OR51E2, TMEM202
Module 1421 (enriched for calcium channel regulator activity): FAM115A, GRM3, OR4A16, OR51F2, PEG10
Module 1422 (enriched for pancreas development): CSTF2T, ILDR2, OR51G1, OR5P3, RNF38, ST3GAL6
Module 1423: ANKRD62, GLYR1, KLC4, KLHL31, OR51T1, PCDHA11
Module 1424 (enriched for cell communication): COMMD9, ENPP5, OR52A1, OR8H1, OR8K1
Module 1425: CD47, GOLGA2, MRGPRG, OR52L1, SLC35A5, SULT1A1, WDR90
Module 1426: CALCB, NAP1L4, OR52N1, OR56A1, TH, TPP1, ZNF214
Module 1427 (enriched for inorganic anion transport): BSCL2, C11orf84, CHRM1, FKBP2, FLRT1, HRASLS5, LRRC10B, MACROD1, MAP4K2, METTL12, MS4A10, MS4A15, MS4A2, MS4A4A, NRXN2, NUDT22, OR5A1, PGA3, PLA2G16, PPP1R32, PYGM, RARRES3, RASGRP2, SCGB1D1, SCGB2A1, SLC22A10, SLC22A25, SLC22A6, SLC22A8, SLC22A9, SNX15, SYT7, TMEM109, TMEM179B
Module 1428: ATAD3C, IQCF6, OR5AN1, PHOSPHO2, TEX43, ZSCAN9
Module 1429 (enriched for inorganic anion transport): BSCL2, C11orf84, CHRM1, CYB561A3, FADS2, FTH1, HRASLS5, MACROD1, METTL12, MS4A15, NRXN2, NUDT22, OR5B2, OR5B21, PGA3, SCGB1D1, SLC22A25, SLC22A8, TMEM109, TMEM179B, TTC9C, ZBTB3
Module 1430 (enriched for positive regulation of receptor-mediated endocytosis): B2M, C6orf57, EGR4, ENPP5, OR5C1, TOX4
Module 1431: ACACB, ACADS, ALDH1L2, ANKRD13A, ANO4, C12orf43, CCDC38, CCDC63, DAO, FAM109A, FAM71C, HIP1R, HPD, HVCN1, IL31, MPHOSPH9, MYL2, NOS1, OAS1, OASL, PITPNM2, RFX4, RITA1, RNF34, RPH3A, SELPLG, TBX5, TCTN1, TMEM116, TMEM119, TMEM233, UBE3B, WSCD2, ZNF664
Module 1432 (enriched for neuron development): CBWD6, CCDC23, CNIH4, EIF3C, EPHA5, FAM25A, GOLGA8O, LCE1F, MAPK9, MEIG1, MTRNR2L2, NBEAL1, OR2T4, OR4F5, POTEE, PPIAL4G, TBC1D3, TSPYL5, ZNF254, ZNF728
Module 1433 (enriched for ATP-dependent chromatin remodeling): MBD2, OR56A1, OR5D16, TRIM34, TRIM5
Module 1434 (enriched for plasma membrane raft): EIF2AK2, FUT5, OR5M3, PRTN3, ZSCAN23
Module 1435 (enriched for cell aging): CD200, LRRC55, OR5M9, PDCD4, PPP1R32
Module 1436 (enriched for centriolar satellite): ANKRD26, BID, C2CD3, CASP2, CCSAP, CEP120, CEP76, CEP83, CNTROB, CRADD, FOPNL, KIAA0586, KIAA0753, PIDD1
Module 1437: ABCA1, ACTL7A, ALDH1A1, AMBP, ASTN2, C9orf43, CERCAM, DFNB31, HSDL2, KIAA0368, KIF12, KIF27, KLF4, MAMDC2, MSANTD3, OR1J4, OR1L8, OR1N2, OSTF1, PALM2, PAPPA, PBX3, PIP5KL1, PTBP3, RABEPK, SNX30, TNFSF8, TXNDC8, WDR38, ZBTB6, ZNF782, ZNF79
Module 1438 (enriched for interferon-gamma-mediated signaling pathway): ACACB, ACADS, ALDH1L2, ANO4, CCDC38, CCDC63, DIABLO, FAM109A, FAM71C, HIP1R, HVCN1, KITLG, LHX5, LTA4H, MPHOSPH9, MYL2, NOS1, OAS1, OAS2, OASL, PITPNM2, RFX4, RIMBP2, RITA1, RPH3A, TBX5, TCTN1, TMEM116, TMEM119, TMEM233, UBE3B, ZNF664
Module 1439 (enriched for metallocarboxypeptidase activity): ABCF2, AGBL3, ARHGEF35, ARHGEF5, ATP6V0A4, BRAF, CLEC2L, CPA1, CTAGE4, EPHB6, OR2A2, OR2A5, OR6B1, OR9A2, OR9A4, PODXL, PRSS1, PRSS37, RAB19, SLC37A3, TAS2R3, TAS2R60, TRPV5, WEE2, ZNF775, ZNF783, ZNF862
